Set: quinethazone-3875
Species: Homo sapiens
Database: Harmonizome dataset CMAP Signatures of Differentially Expressed Genes for Small Molecules
Set type: small molecule perturbation
Association: gene-small molecule associations by differential expression of gene following small molecule perturbation
Measurement: gene expression by microarray

Increased expression (99):
ACTA2, ADAM22, AFDN, ALDH1L1, ANGPT4, ATM, ATPAF2, BAZ2A, BIN1, BLTP3B, CACNA1D, CACNA1I, CCL13, CDH18, CDK19, CHRNA10, CLDN11, CLIC5, CNTFR, CNTNAP1, CSRNP3, CST2, DMXL2, DRD2, EMC3,
FGF16, FGL2, FLCN, GPR137, GPR68, H1-3, HAB1, HCN4, HEMK1, HLF, HOXA6, HRG, IFI6, IFIH1, IFT140, IGLJ3, IL2, IRF4, IVL, KCNIP1, KDM4B, KLF12, LCOR, LINC00260, LTBP4,
LY86, MAPK11, MAPK8IP3, MGAT5, MINAR1, MON2, MSL3, MTCL2, NF1, NFIB, NSUN6, OR10J1, PARVB, PDE12, PFKFB1, PHF20, PLCH1, PLD1, PLIN2, PLTP, PPIA, PRKCE, PRX, RARRES2, RCBTB2,
RGS10, RNF125, RPLP2, SERPINI1, SH3GL3, SHFL, SKIL, SLC34A2, SMAD5, SOX2, SPOCK2, SPRR3, SSPN, TBC1D29P, TDRD12, TIAL1, TNFRSF8, TNIK, TP53I11, TRMT9B, UBR4, VN1R1, WASL, ZNF79

Decreased expression (100):
- ACP2 (acid phosphatase 2, lysosomal)
- ADTRP (androgen dependent TFPI regulating protein)
- AKT2 (AKT serine/threonine kinase 2)
- ARHGAP4 (Rho GTPase activating protein 4)
- ARHGEF26 (Rho guanine nucleotide exchange factor 26)
- ARRB1 (arrestin beta 1)
- ARSB (arylsulfatase B)
- ATP7B (ATPase copper transporting beta)
- BST2 (bone marrow stromal cell antigen 2)
- BTBD8 (BTB domain containing 8)
- C3 (complement C3)
- CAPN5 (calpain 5)
- CATSPERZ (catsper channel auxiliary subunit zeta)
- CCNK (cyclin K)
- CCT6B (chaperonin containing TCP1 subunit 6B)
- CD3D (CD3 delta subunit of T-cell receptor complex)
- CD8A (CD8 subunit alpha)
- CDK6 (cyclin dependent kinase 6)
- CHRM3 (cholinergic receptor muscarinic 3)
- CHRNA6 (cholinergic receptor nicotinic alpha 6 subunit)
- CHST8 (carbohydrate sulfotransferase 8)
- CLGN (calmegin)
- CNR2 (cannabinoid receptor 2)
- CXADR (CXADR cell adhesion molecule)
- CYP2B7P (cytochrome P450 family 2 subfamily B member 7, pseudogene)
- DLST (dihydrolipoamide S-succinyltransferase)
- DNMT3A (DNA methyltransferase 3 alpha)
- DPY19L1P1 (DPY19L1 pseudogene 1)
- DUSP9 (dual specificity phosphatase 9)
- EGFL7 (EGF like domain multiple 7)
- EHMT1 (euchromatic histone lysine methyltransferase 1)
- FAM120C (family with sequence similarity 120 member C)
- FBXW4P1 (F-box and WD repeat domain containing 4 pseudogene 1)
- FER (FER tyrosine kinase)
- FKBP10 (FKBP prolyl isomerase 10)
- GABRB2 (gamma-aminobutyric acid type A receptor subunit beta2)
- GADD45G (growth arrest and DNA damage inducible gamma)
- GAMT (guanidinoacetate N-methyltransferase)
- GNB1L (G protein subunit beta 1 like)
- GPATCH2L (G-patch domain containing 2 like)
- GSTCD (glutathione S-transferase C-terminal domain containing)
- H2BC17 (H2B clustered histone 17)
- H3C6 (H3 clustered histone 6)
- IL17RA (interleukin 17 receptor A)
- IQSEC2 (IQ motif and Sec7 domain ArfGEF 2)
- ITM2C (integral membrane protein 2C)
- KCNK12 (potassium two pore domain channel subfamily K member 12)
- KCNK15 (potassium two pore domain channel subfamily K member 15)
- LARP6 (La ribonucleoprotein 6, translational regulator)
- LIF (LIF interleukin 6 family cytokine)
- LYL1 (LYL1 basic helix-loop-helix family member)
- LZTS3 (leucine zipper tumor suppressor family member 3)
- MALL (mal, T cell differentiation protein like)
- MAP2 (microtubule associated protein 2)
- MAP3K1 (mitogen-activated protein kinase kinase kinase 1)
- MMP17 (matrix metallopeptidase 17)
- NPM3 (nucleophosmin/nucleoplasmin 3)
- NUDT18 (nudix hydrolase 18)
- ODAD2 (outer dynein arm docking complex subunit 2)
- PADI1 (peptidyl arginine deiminase 1)
- PARD6A (par-6 family cell polarity regulator alpha)
- PCDHB13 (protocadherin beta 13)
- PDK1 (pyruvate dehydrogenase kinase 1)
- PIM1 (Pim-1 proto-oncogene, serine/threonine kinase)
- PLCD1 (phospholipase C delta 1)
- PLD2 (phospholipase D2)
- PLEKHA6 (pleckstrin homology domain containing A6)
- PMEL (premelanosome protein)
- PODNL1 (podocan like 1)
- POM121 (POM121 transmembrane nucleoporin)
- PRAMEF11 (PRAME family member 11)
- QPCT (glutaminyl-peptide cyclotransferase)
- RAB3A (RAB3A, member RAS oncogene family)
- RAB5C (RAB5C, member RAS oncogene family)
- RAI2 (retinoic acid induced 2)
- RETSAT (retinol saturase)
- RIN1 (Ras and Rab interactor 1)
- RNF121 (ring finger protein 121)
- RNF2 (ring finger protein 2)
- SEC22A (SEC22 homolog A, vesicle trafficking protein)
- SERPINF1 (serpin family F member 1)
- SLC12A6 (solute carrier family 12 member 6)
- SLC39A7 (solute carrier family 39 member 7)
- SLC7A9 (solute carrier family 7 member 9)
- SNTA1 (syntrophin alpha 1)
- SOAT2 (sterol O-acyltransferase 2)
- TAF15 (TATA-box binding protein associated factor 15)
- TBC1D17 (TBC1 domain family member 17)
- TENT5C (terminal nucleotidyltransferase 5C)
- TESC (tescalcin)
- TFAP4 (transcription factor AP-4)
- TFF2 (trefoil factor 2)
- TTLL1 (TTL family tubulin polyglutamylase complex subunit L1)
- WNT16 (Wnt family member 16)
- ZBTB22 (zinc finger and BTB domain containing 22)
- ZFP37 (ZFP37 zinc finger protein)
- ZIC3 (Zic family zinc finger 3)
- ZNF212 (zinc finger protein 212)
- ZNF34 (zinc finger protein 34)
- ZNF747 (zinc finger protein 747)
